Organism: Homo sapiens
Source: Enrichr library LINCS L1000 Chem Pert
Set type: genes differentially expressed after treatment with a drug or compound
Resource: https://clue.io/

Up-regulated or higher (26):
PRR14, PPP2R5D, CIAPIN1, ABCA6, CACNB2, APOE, CACNA1H, ABCA5, FZR1, EXD3, FASTKD2, IGFBP1, SASH3, GNL3L, EBP, CACNA1G, ICOS, NRP1, DLEC1, ADCY2, HTR5A, GSDME, SUB1, ARID5B, GGCX,
IL22RA1

Down-regulated or lower (35):
- STAT5B (signal transducer and activator of transcription 5B)
- ANKRD12 (ankyrin repeat domain 12)
- FCAR (Fc alpha receptor)
- DAXX (death domain associated protein)
- CAV1 (caveolin 1)
- GPR25 (G protein-coupled receptor 25)
- CASKIN2 (CASK interacting protein 2)
- CHTOP (chromatin target of PRMT1)
- EP300 (EP300 lysine acetyltransferase)
- FKBP15 (FKBP prolyl isomerase family member 15)
- DENND6B (DENN domain containing 6B)
- ADCK2 (aarF domain containing kinase 2)
- BAD (BCL2 associated agonist of cell death)
- TMEM258 (transmembrane protein 258)
- HAGH (hydroxyacylglutathione hydrolase)
- NGRN (neugrin, neurite outgrowth associated)
- GFI1B (growth factor independent 1B transcriptional repressor)
- DUSP3 (dual specificity phosphatase 3)
- ZC2HC1C (zinc finger C2HC-type containing 1C)
- ERAP1 (endoplasmic reticulum aminopeptidase 1)
- TIMM17B (translocase of inner mitochondrial membrane 17B)
- CES3 (carboxylesterase 3)
- OXCT1 (3-oxoacid CoA-transferase 1)
- GPX3 (glutathione peroxidase 3)
- WASHC3 (WASH complex subunit 3)
- CIC (capicua transcriptional repressor)
- FANCI (FA complementation group I)
- CD84 (CD84 molecule)
- ANXA11 (annexin A11)
- APEH (acylaminoacyl-peptide hydrolase)
- ACTB (actin beta)
- ARHGDIB (Rho GDP dissociation inhibitor beta)
- CD55 (CD55 molecule (Cromer blood group))
- CEP97 (centrosomal protein 97)
- CHEK1 (checkpoint kinase 1)

Set: CPC007 MCF7 24H-wortmannin-10.0
